# CPC010 A375 6H-geldanamycin-10.0

Organism: Homo sapiens
Source: Enrichr library LINCS L1000 Chem Pert
Set type: genes differentially expressed after treatment with a drug or compound
Resource: https://clue.io/

Up-regulated or higher (99):
- ERGIC3 (ERGIC and golgi 3)
- AKAP8L (A-kinase anchoring protein 8 like)
- HSP90B1 (heat shock protein 90 beta family member 1)
- ASRGL1 (asparaginase and isoaspartyl peptidase 1)
- PNLIPRP2 (pancreatic lipase related protein 2 (gene/pseudogene))
- FRS3 (fibroblast growth factor receptor substrate 3)
- HSPA1L (heat shock protein family A (Hsp70) member 1 like)
- FZD9 (frizzled class receptor 9)
- ZNF586 (zinc finger protein 586)
- TBC1D1 (TBC1 domain family member 1)
- ITGA2 (integrin subunit alpha 2)
- IFNGR1 (interferon gamma receptor 1)
- TPM1 (tropomyosin 1)
- APAF1 (apoptotic peptidase activating factor 1)
- HSPH1 (heat shock protein family H (Hsp110) member 1)
- AMZ2 (archaelysin family metallopeptidase 2)
- KDM5B (lysine demethylase 5B)
- IFI44L (interferon induced protein 44 like)
- RTN3 (reticulon 3)
- PLS1 (plastin 1)
- NR0B2 (nuclear receptor subfamily 0 group B member 2)
- CREB1 (cAMP responsive element binding protein 1)
- CNTN1 (contactin 1)
- NREP (neuronal regeneration related protein)
- BSPRY (B-box and SPRY domain containing)
- FUBP1 (far upstream element binding protein 1)
- NPBWR2 (neuropeptides B and W receptor 2)
- GATA3 (GATA binding protein 3)
- EML3 (EMAP like 3)
- CRISP2 (cysteine rich secretory protein 2)
- DCUN1D4 (defective in cullin neddylation 1 domain containing 4)
- RPA2 (replication protein A2)
- PCDH7 (protocadherin 7)
- ASB4 (ankyrin repeat and SOCS box containing 4)
- ATP11B (ATPase phospholipid transporting 11B (putative))
- DSG2 (desmoglein 2)
- JUN (Jun proto-oncogene, AP-1 transcription factor subunit)
- VEGFA (vascular endothelial growth factor A)
- DECR2 (2,4-dienoyl-CoA reductase 2)
- NPM3 (nucleophosmin/nucleoplasmin 3)
- EZH1 (enhancer of zeste 1 polycomb repressive complex 2 subunit)
- JMJD7 (jumonji domain containing 7)
- FNBP1 (formin binding protein 1)
- GADD45A (growth arrest and DNA damage inducible alpha)
- POLG2 (DNA polymerase gamma 2, accessory subunit)
- ABR (ABR activator of RhoGEF and GTPase)
- LOC145678
- PPP1R14B (protein phosphatase 1 regulatory inhibitor subunit 14B)
- PPCDC (phosphopantothenoylcysteine decarboxylase)
- APOOL (apolipoprotein O like)
- GNAQ (G protein subunit alpha q)
- GNG5 (G protein subunit gamma 5)
- ITGB4 (integrin subunit beta 4)
- CCL25 (C-C motif chemokine ligand 25)
- DAPK1 (death associated protein kinase 1)
- IL16 (interleukin 16)
- CFH (complement factor H)
- CLEC16A (C-type lectin domain containing 16A)
- GFPT1 (glutamine--fructose-6-phosphate transaminase 1)
- INO80B (INO80 complex subunit B)
- CCDC144A (coiled-coil domain containing 144A)
- FOXC2 (forkhead box C2)
- EHD1 (EH domain containing 1)
- CHST5 (carbohydrate sulfotransferase 5)
- IGHM (immunoglobulin heavy constant mu)
- EPN2 (epsin 2)
- TMEM39B (transmembrane protein 39B)
- PAH (phenylalanine hydroxylase)
- ADCYAP1 (adenylate cyclase activating polypeptide 1)
- EPS8 (EGFR pathway substrate 8, signaling adaptor)
- CYP1A2 (cytochrome P450 family 1 subfamily A member 2)
- PTK2B (protein tyrosine kinase 2 beta)
- DDX19A (DEAD-box helicase 19A)
- HSD17B11 (hydroxysteroid 17-beta dehydrogenase 11)
- PSORS1C2 (psoriasis susceptibility 1 candidate 2)
- PRKAG2 (protein kinase AMP-activated non-catalytic subunit gamma 2)
- PHGDH (phosphoglycerate dehydrogenase)
- NCK1 (NCK adaptor protein 1)
- ERG (ETS transcription factor ERG)
- BTF3P11 (basic transcription factor 3 pseudogene 11)
- C5 (complement C5)
- PMP22 (peripheral myelin protein 22)
- DUSP26 (dual specificity phosphatase 26)
- IPO9 (importin 9)
- MNAT1 (MNAT1 component of CDK activating kinase)
- TAF1D (TATA-box binding protein associated factor, RNA polymerase I subunit D)
- NPM1 (nucleophosmin 1)
- TCP10L3 (t-complex 10 like 3 (pseudogene))
- POLD4 (DNA polymerase delta 4, accessory subunit)
- BTBD7 (BTB domain containing 7)
- CENPC (centromere protein C)
- MELK (maternal embryonic leucine zipper kinase)
- PARD3 (par-3 family cell polarity regulator)
- IKBKB (inhibitor of nuclear factor kappa B kinase subunit beta)
- DTL (denticleless E3 ubiquitin protein ligase adapter)
- STIMATE (STIM activating enhancer)
- DICER1 (dicer 1, ribonuclease III)
- ACP1 (acid phosphatase 1)
- NR0B1 (nuclear receptor subfamily 0 group B member 1)

Down-regulated or lower (47):
ACAD8, ACSBG1, ADAMTS7, AICDA, ALPL, ALX3, AMDHD2, ANO1, AP1M2, APPBP2, ARID5B, ARL3, ASAP2, BABAM2, BOP1, CACNG4, CALU, CARMIL1, CCDC33, CD69, CDC14B, CDC25B, CDK5R1, CREB3L1, DAXX,
DDX3X, DPP3, EBP, EI24, ESS2, HIP1R, HLA-DMA, HLA-DOA, KCNA6, KIF14, MBOAT7, OAZ2, OPCML, PCM1, PDE4DIP, POP4, PPP1R17, RFC5, RFX5, RUVBL1, TP53BP2, TSPAN3
